# BRD-A13650332_-666_MCF7_6.0_h_10.0_um

Organism: Homo sapiens
Source: Harmonizome dataset LINCS L1000 CMAP Signatures of Differentially Expressed Genes for Small Molecules
Set type: small molecule perturbation
Association: gene-small molecule associations by differential expression of gene following small molecule perturbation
Measurement: gene expression by L1000 assay

Increased expression (7):
SLC6A8 H1-2 1060P11.3 AKR1C3 ADAMDEC1 ENPP2 CA12

Decreased expression (6):
APOD, DLC1, LAMP5, PCDH9, S100A7, VLDLR
